BA-15-LA22_10uM
Homo sapiens, Harmonizome dataset NIBR DRUG-seq U2OS MoA Box Gene Expression Profiles

Dose=10uM (Novartis)

Set type: drug perturbation
Association: gene-drug perturbation associations by differential expression of gene following drug perturbation
Measurement: gene expression by RNA-seq

Increased expression (8):
- MYL2 (myosin light chain 2)
- FTL (ferritin light chain)
- RPL32 (ribosomal protein L32)
- MDK (midkine)
- NT5DC2 (5'-nucleotidase domain containing 2)
- CRYAB (crystallin alpha B)
- NNMT (nicotinamide N-methyltransferase)
- PPDPF (pancreatic progenitor cell differentiation and proliferation factor)

Decreased expression (3):
NDUFAF8, UBE2C, RHNO1
